Organism: Homo sapiens
Source: Enrichr library Proteomics Drug Atlas 2023
Set type: proteins whose abundance changes after treatment with a compound
Resource: https://www.nature.com/articles/s41587-022-01539-0

Up-regulated or higher (149):
ADAMTS7, ADD3, ADGRF1, ADGRG6, ALDH3B1, ALK, ALS2CL, AMZ2, APOBEC3C, ARG2, BAG1, BDH1, BFAR, BMP4, BRIP1, CAMK1D, CAPN6, CCDC170, CD55, CEMIP, CLDN3, CMIP, CNTNAP3, COQ8A, CR2,
CSNK1D, CSNK1E, CTNND2, CTSH, CYP24A1, DCLRE1C, DENND3, DENND5A, DENND5B, DHRS1, DHRS3, DNAAF3, DOT1L, DUSP22, DUSP4, DUSP6, EPS8, ERBB3, ETV5, FAM199X, FGFBP1, FN3K, FOXC1, FOXO1, GALNT12,
GCAT, GNB5, GNPAT, GRB7, HAS3, HLA-F, HOXB8, IFIT1, IFIT3, IFT70B, IL27RA, ITGB5, IVNS1ABP, KCNN4, KLF5, LAMB1, LDHD, LIMCH1, LIX1L, LRP11, LTBP3, MAP3K6, MCTP2, MEGF6, MGMT,
MIER3, MINDY2, MINDY4, MLPH, MMACHC, MORC4, MROH6, MUTYH, MYO1G, NEIL1, NR3C1, NR4A1, NRIP1, OTX1, PARP9, PBXIP1, PCMTD2, PDCD4, PDLIM5, PHC1, PHYH, PITPNC1, PLA2G6, PLEKHB1, PMS1,
POFUT4, PPP2R3A, PSMB10, PTPRD, PWWP3A, R3HDM2, RAB27B, RAB38, RALGPS2, RBL2, RDH10, REPS2, RNF26, RREB1, SEMA3A, SEMA4G, SENP7, SERINC5, SERPINE2, SH3BGRL2, SKI, SMARCC2, SNCG, SPSB3, SREBF2,
SYNE2, SYTL3, TBX3, TCF7, TEAD1, TFAP2E, TFPI, THSD4, TMC4, TMEM179B, TMEM87B, TNFRSF6B, TRAF3, TRAPPC6A, TRIM2, TTPA, TYSND1, UNKL, VGF, VPS13B, VPS37C, WIPI1, ZFYVE27, ZNF76

Down-regulated or lower (144):
ABHD15 ABTB2 ADGRG1 AEN ALOXE3 ALPK3 ANKS6 APLP1 ARHGAP44 ASB1 ASNS ATF3 AXL B4GALT5 BACH2 BSG BUB1 CCN1 CCND3 CDC20 CDC37 CDC42EP3 CDKN1A CDR2 CEBPB
CLK1 CORO2B CPA4 CPEB2 CRISPLD2 DCBLD1 DGCR2 DLGAP5 DUSP14 EFCAB14 EIF1AD EIF4EBP1 FBRSL1 FGA FTL FUT1 GATC GID8 GLMP GLS GPC1 GPN3 GPT2 GRB10 GREB1
HLA-E HMOX1 ID1 IFRD1 ITGA1 JPT1 JUN JUNB KBTBD8 KLHL18 KRT8 LAMB3 MAP1B MAP1LC3B2 MAP7D1 MDM2 MED8 MFAP3L MFGE8 MICA MICB MID1IP1 MTF1 MTHFD2 NDFIP2
NDUFAB1 NFE2L1 NOCT NPHP4 NR1D1 PAH PCK2 PEA15 PHLPP2 PIP PIP4P2 PLIN2 POF1B POMP PPP1R14B PRICKLE3 PSAT1 RHOBTB3 RIPK4 RNF126 RPGRIP1L RPLP1 RUBCN S100A11 SASH1
SCN11A SDC4 SELENOM SEMA7A SERPINE1 SESN2 SGCB SH3BP5 SH3RF1 SHCBP1 SLC15A4 SLC1A4 SLC1A5 SLC38A1 SLC38A2 SLC39A14 SLC39A3 SLC3A2 SLC6A8 SLC7A1 SLC7A11 SLC7A5 SLC7A6 SMTN SULF2
SYCP1 TAGLN TAX1BP1 TMSB10 TNFRSF10A TP53 TPGS1 TRIM16 TSPAN3 UBE2S UNC5B UPP1 ZDHHC18 ZFHX4 ZNF264 ZNF320 ZNF655 ZNF808 ZRSR2

Set: PP2
